SMKR1
Homo sapiens, Enrichr library LINCS L1000 CRISPR KO Consensus Sigs

Set type: genes differentially expressed after knockdown, knockout, mutation or overexpression of the named gene
Resource: https://maayanlab.cloud/sigcom-lincs/#/Download

Up-regulated or higher (243):
ACAT2, ACTA1, ADGRE1, ADGRG6, AGR2, AKR1B10, ALCAM, ALDH1A1, ALDH1A2, ALDH1A3, ALDH5A1, AMIGO2, ANXA10, ANXA6, ARG2, ARNT2, ASCL1, ATP10B, ATP2A2, AURKB, BANK1, BCHE, BIRC3, BRCA1, BST2,
BTN3A2, BTN3A3, C7, CASP10, CBR4, CCL5, CCNF, CCR2, CD40, CD93, CDC20, CDH19, CHRDL1, CKM, COL14A1, COL4A3, COL4A5, COL4A6, COLEC11, COQ8A, CPOX, CREB3L2, CSGALNACT1, CSTF2T, CTSC,
CXCL13, CXCL5, CYP3A5, CYP4B1, DCAF8, DCHS1, DES, DIXDC1, DLK1, DNAJA3, DNAJC12, DPYSL3, DUOX2, EDNRA, EEF1A2, ENO3, ERAP2, ERLIN2, FAM111A, FANCL, FBLN5, FBP1, FDXR, FEZ1, FGFR1,
FLNA, FTO, G6PD, GALC, GAPDH, GIMAP4, GINS3, GOLGA8H, GPR171, GPR18, GPR65, GREB1, GYPC, GZMA, GZMB, HBB, HELLS, HHEX, HMG20A, HOPX, HPGD, HSPB8, HYOU1, ID1, IGF1,
IGF2BP3, IKBKE, IL13RA2, IL15, IL32, ISLR, ITGA3, ITK, JCHAIN, JPT1, KAZN, KCNJ16, KIF18B, KLHL41, KLK12, KRT7, KYNU, LAPTM4B, LDB3, LGALS1, LGALS3BP, LMO4, LPAR6, LY75, MAGEA12,
MAGEA3, MAGEA6, MAGED1, MAP3K7CL, MATN2, MB, MCCC2, MLPH, MPHOSPH9, MPO, MSLN, MSMB, MT1E, MT1F, MT1H, MTMR11, MTUS1, MYBL1, MYBL2, MYH2, MYL1, MYL2, MYOM2, NCAM1, NDNF,
NEFH, NES, NFATC3, NFE2L3, NID1, NKG7, NKX2-1, NLGN4X, NLRP2, NOTCH2NLA, NPIPB3, NR2F6, NUMA1, NUP43, OGN, ORC1, P3H2, PACSIN2, PBX1, PCTP, PDE4D, PDGFC, PDIA3, PDLIM5, PDZK1IP1,
PEG3, PIK3C2B, PIK3CD, PLAC8, PLXNB2, PRG2, PRKCA, RBL1, RETREG3, RFC5, RNF144A, RNPEP, RPS6KA1, RUFY2, S100A12, SCNN1A, SEC24C, SERPINA1, SERPINB9, SETD5, SFRP1, SLC25A37, SLC38A10, SMARCA1, SNX1,
SOBP, SORD, SORL1, SPARC, STAR, STON1, SULT1A1, SUSD4, SUSD5, SVIL, SYNM, SYNPO, TARP, TBX3, TCIM, TCTN3, TEAD4, TENM1, TFAP2C, TFF1, TGM2, TIA1, TIMP1, TLE4, TM9SF3,
TMEM100, TNFAIP2, TNNC1, TNNC2, TNS1, TRIM14, TRIM68, TTC19, TTI1, TTN, TYRO3, VNN1, WFDC1, WT1, ZBED2, ZBTB20, ZFPM2, ZNF532

Down-regulated or lower (242):
SRSF10 B4GALT1 LGR5 CD9 WASL SDC2 RRAGC SV2B CNN3 SCGB2A1 RCAN1 RABGAP1 SCAF8 MAFB S100A8 CTSD GPR88 ABCG1 GBE1 FABP5 GRK2 FOXG1 MREG CXADR COMP
CD164 LGALS4 SERPINB2 NUPR1 GNAS SGK1 LOX POSTN ADM CDHR1 AGAP1 GSR JMJD6 VAV3 ATP1B3 KRT17 SELENOP HPCA FRS2 RIDA CDK2AP1 LEFTY1 MPC2 HAS1 AP3S1
ATP2B1 HSD11B2 RBP4 THBS1 CA4 CD52 FKBP5 CA12 ITGA6 ASPH SWAP70 WLS SMAD7 GPC3 DSP FAP CHGA TMEM47 SLC1A2 CD177 PIAS2 SPTAN1 CEPT1 FAM162A MYO6
PCK1 PLPPR4 GSN PTX3 NINJ2 FOXD1 KRT14 SH3GLB2 TRAPPC8 SPTBN1 KRT6B STK38L SATB2 GNL2 RPF1 PHACTR1 PDP1 CA2 AP1S2 DPP4 PDCD10 DDA1 USP25 LRRC1 BCAT1
UTP11 PLAAT3 HEY1 CRK PLOD2 AREG SELENOF YRDC ZNF43 LITAF ATP6V1C1 SUMO3 EIF2S3 INHBB FST MAN2A1 MYO1B NUTF2 GLUL SLC9D1 ARG1 SELENOT CPM KRT23 S100A9
PTK2B FLG SH3BP4 CXCL8 ACKR3 LAMTOR3 OSTF1 NSA2 TNC PTPRO SLC25A14 MECOM TNFRSF12A TMEM259 EIF5A ZNF395 EMX2 CHI3L1 SOX9 SPRR1B RGCC RAB14 TIMP3 FGFR3 EMP1
AKR1C3 LYN BRD2 GOLT1B EVI2A RGS4 STK24 GADD45A CLEC3B STC2 CAP1 SPATS2L SLC6A6 CD58 ANKRD11 SERPINF1 CSNK1A1 INHBA SLC20A1 ELOC KRT5 PDPK1 SFN SLC1A3 CTSZ
EGR1 F2RL1 ANPEP DCTN6 RWDD1 LRRFIP1 GGH GOLIM4 STMN2 DHDDS KHDRBS3 SNAI2 ANGPT1 KLF9 ANKRD12 SLC35D1 MAN1A1 MT3 PTP4A1 HEBP2 EPHA4 YIPF5 GRAMD2B HDGFL3 KLF5
AKIRIN1 RBM34 TIMM22 HNRNPL ATP6V1H MFAP5 IFI6 SERPINB5 EIF1B EFNB2 SSR3 HIGD1A CD59 HACD2 UBR5 USP7 MRPS30 RPS4Y1 IFIT1 DEF8 CXCL14 CAP2 MRPS22 LTF FTH1
ARL6IP5 ARPP19 PERP GPNMB AMDHD2 KIF1A CASP2 MCOLN1 S100A2 ACYP2 TMEM70 CRY1 ZIC1 TNFAIP6 ZNF91 HTRA1 TMEM126B
